# Thap11 (DataSet_11_167)

Organism: Mus musculus
Source: KnockTF
Method: differential expression after knockdown or knockout of a transcription factor or cofactor; direction is not given

Most changed genes, in the source's order (500):
Gdf15, Rpl3l, Tmod4, Xist, Slc7a3, Itgbl1, Ncf4, Phkg1, Asb14, Pdzk1ip1, Myl6b, Xirp2, Chac1, Tcap, Trib3, Icam4, Col8a1, Ctse, Lrrc2, Hemgn, Gypa, Ephb1, Bckdk, Acad8, Serpina3n,
Kel, Dhrs7c, Rabac1, Tmem184a, Spp1, Tspan33, Eif2s3y, Gsta1, Hhatl, Ky, Ca2, Klf1, Abcb4, Il15, Tha1, Trim10, Lgals3, Lrrc51, Gstp2, Apba3, Fbp2, Macrod1, Art1, Lmx1a, Asns,
Gpnmb, Rcan1, Crlf1, Nupr1, Gsta2, Adck1, Ddx3y, Slc6a9, Dgat2, Thoc6, Ube2l6, Nfe2, Ca11, Thtpa, Tmub1, Abhd1, Ttll1, Rhag, Acp6, Yipf7, Ermap, Gzmm, Slc25a37, Mrpl34, Ano10,
Gstk1, Mrpl24, Cryba4, Atf5, Fgf16, Scgb3a2, Slc4a1, Ccl21a, Bola1, Tspan17, Noazfp, Etfdh, Tgfb3, Rtn2, Fndc5, Krtcap3, Gstz1, Tal1, Plek2, Tmem88, Pam, Gpr22, Hrc, Igfals, Grap2,
Fam131a, Snca, Dbp, Mthfd2, Scx, Dnajc28, Cfd, Nrip3, Dnajc18, Ctf1, Thyn1, Atp1a2, Prap1, Mgp, Mtrf1, Pak3, Iah1, Whrn, Nudt12, Lgals4, Sirt4, Ppp2r2c, Zmat5, 2210408F21Rik, Pnpo,
Ap1g2, Zfhx2, Setmar, Sobp, Magix, Pacrg, Wnk2, Slc22a1, Ift81, Thap11, Gtf2h4, Gfi1b, Slc1a4, Lrrc57, Mfap5, Ablim2, Phgdh, Nqo1, Slc39a8, Gsto1, Ddit3, Igsf1, Aqp3, Letm1, Slc30a10,
Zfp446, Slc22a4, Chchd6, Cited1, Vtn, Jrk, Junb, Mid1ip1, Pnma1, Cnksr1, Psca, Asb13, Rom1, Pomt2, Chpt1, Blvrb, Foxa3, Slc10a6, Tspan32, Galm, Osmr, Fastkd1, Mvp, Abcg4, Entpd5,
Kcnip2, Cst11, Aqp7, Clpb, Rrp12, Lysmd1, Crabp1, Epor, Kcnc4, Endod1, Dusp26, Dyrk3, Rnf207, E2f2, Cidea, Tmbim1, Lypd2, Cdr2, Foxp3, Gclm, Gja5, Mmp3, Lmnb2, 6030468B19Rik, Sh3yl1,
Sgcg, Samd11, Slc17a7, Hamp, Acta1, Pus3, Dapk2, Cuzd1, Gpd1, Tpsab1, Adamtsl4, Tmem82, Slc41a3, Htatip2, Ddx25, Drc8, Tmem87a, Agpat5, Arhgap20, Gm826, Nrn1, Reln, Itgb6, Foxi2, Srxn1,
Tm7sf3, Ppm1k, Arv1, Adrb2, Ech1, Abcb8, Rabl3, Mdh1, Sln, Ciao1, Anxa3, Ucp3, Thrsp, Angptl4, Pvalb, Pdlim4, Kcnn4, Lgr6, Casq1, Adra2b, Or2o1, Rgma, Hmg20a, Ccdc90b, Slc43a1,
Tfpi, Hsd11b1, Sypl2, Tbc1d10c, Trim47, Dsel, Csdc2, Rec8, Gdpd3, Scube2, Fgfr1op2, Gck, Decr1, Aqp8, Cyp1b1, Katnal1, Lgi1, Lad1, Ndufa3, As3mt, Polk, Oscar, Dync2li1, Xk, Egln1,
Rbbp9, Tmem86b, Adam9, Ass1, Fstl4, Tuft1, Kcnb1, Fstl3, Nxf3, Maob, Nppb, Stard10, Abcc5, C4a, Hcn2, Slc25a34, Clic5, Comp, Mybpc2, Ahsg, Usp5, Htra2, Cdh16, Ankrd23, Lman1l,
Ubxn8, Adamtsl5, Art5, Mylpf, Mreg, Rhbdl3, Dnajb13, Smarcal1, Or2y6, Hand2, Lyl1, Spsb1, Lmna, Kif3c, Mfap4, Ppp1r1a, Dusp4, Sympk, Trappc3, Cox7a1, Nicn1, Fntb, Slc38a5, Nnat, Bcl2,
Hspb3, Asb10, Ttc39a, Rasl2-9, Slc2a4, Apbb1, Sqstm1, Alg14, Fto, Hmgcs2, Map3k6, Tmem43, Slc66a3, Smad6, Acaa2, Tcea3, Kcnv2, Zfp354a, Ifit2, Rdh14, Nt5e, Cck, Cdk5, Nt5dc3, Fbln2,
Lrrc39, Itga5, Cpt2, Itga1, Arhgdig, Pus10, P2ry1, Tnfrsf12a, Lamb3, Serpinf1, 2310040G24Rik, Zfp189, Slc15a2, Ace, Prokr1, Phlda1, Cd59a, Lrrc3b, Fbxl22, Cyp4b1, Slc25a42, Gsk3a, Agpat3, Pdia5, Gstt1,
Rapgef4, Lrg1, Crim1, Asb12, Nr1d1, Slc26a6, Ehd4, Tnni2, Serpinb6b, Hbp1, Ltbp4, Srpk3, Snai3, Ppbp, Nudt7, Cpa3, Scd2, Snapin, Stk3, Mgst1, Ap2a1, Tmem129, Nr6a1, Sash1, Rhbdd1,
Spink2, Bcl6, Ctns, Ypel4, Fech, Mbnl1, Ubac1, Ca4, Cyb5r2, Tmem51, Il33, Ntsr2, Wipf3, 2410137M14Rik, Gpt2, Map1lc3a, Atic, C2, Capn3, S100a13, Abhd4, Anpep, Rgs5, Tmem25, Nherf4,
Tmem143, Lynx1, Grk5, Cox19, Mt2, Hmox1, Nkx2-6, Arsg, Tmem87b, Baiap2l1, Fut10, Asphd2, Ppfibp1, Cdc42bpg, Tspo, Lpxn, Pex11a, Nars1, Tinagl1, H2-D1, Pls3, Ppp1r3c, Wdr93, Ocel1, Hemk1,
Krt18, Cmtm8, Cacnb4, Fhl2, Fzd6, Atxn2l, Agpat4, Tcea2, Pvt1, Ift70a1, Ang, Pigq, Cyp2e1, Txlnb, Klhl38, Lrrn2, Fam107a, Plekha7, Egln3, Fcgrt, H2-T23, Stmn2, Pi16, Scara5, Pkig,
Zfp334, Syt4, Pkhd1l1, Dnd1, Slc25a20, Ifngr2, Mki67, Lamb2, Tmem192, Myoz1, Hsd3b7, Sdc4, Ift88, Slc6a6, Fkbp11, Fkbp5, Wnt2, Otub2, Gamt, Scaf1, Exosc1, Slc35b4, Dhrs4, Hbb-b2, Col15a1
